Organism: Homo sapiens
Source: Harmonizome dataset LINCS L1000 CMAP Chemical Perturbation Consensus Signatures
Set type: small molecule perturbation
Association: gene-small molecule associations by differential expression of gene following small molecule perturbation
Measurement: gene expression by L1000 assay

Increased expression (349):
SCNN1B, TPSD1, PFKFB4, CRYBB3, STRA6, ANKRD40, TAF6L, MAP3K19, SLC6A7, ARHGEF5, ADPRH, IL17RC, GGT5, PIGT, OBSCN, CCL22, FRMD1, PODNL1, FZD8, CST6, KANSL3, PHKG1, TSPAN1, HDAC11, CIDEA,
RPL3L, PCDHB1, CD1A, DNAH3, ACE, ACSF2, PTCH2, RASGRF1, COQ4, GPAA1, TMEM143, HTR1B, GPR173, C11orf16, GJB4, GPRC5B, ANO10, PXMP4, TBC1D22A, PIK3C2B, C6orf15, ABCD1, TULP1, NFKBIE, C3orf36,
GRIK4, DHX58, BTNL8, AMHR2, BBLN, PDCD1, SLC13A2, HEYL, MAP3K10, GRM4, ADAM11, RBPJL, SLC5A5, SNF8, PDK3, LETM1, FGF6, NAAA, OSBPL7, HNF1B, CACNA1F, ERVMER34-1, SLC5A2, HYI, POLR1E,
TYRP1, DNASE1L2, LENEP, MCUR1, SLC17A5, GBX1, DPM2, BAG1, TP53TG1, LMX1B, DNAAF8, MIA, FLVCR2, SORBS3, MARCHF6, KCNJ9, MLN, FRMD4A, MYCNOS, MXD4, GGTLC1, BMP4, MBL1P, TRAF1, CDCA4,
ALDH3B2, GUCY1B2, KCNAB3, MATN4, CBR3, SAMD4B, SYNPO, APOE, HOXB1, MELTF, EZR, CCDC57, GPRC5A, ABCC3, CHPF2, DKK4, ARHGEF15, THBS3, SULT1B1, HROB, AP1B1, CDSN, DOCK1, ABCG4, CDK16,
WIF1, ADAMTS13, FZD9, BATF, FCGBP, PLCG1, TOM1L2, ARR3, JPT2, OSBP2, LYPLA2, LCN1, RAMP3, DLEC1, RBMS2, VGLL1, KANK3, OCA2, TRPV4, RELB, GPR143, APBA1, GJC1, PCDHA5, ARSA,
IDH3G, PLA2G4A, SMPD2, NKX2-5, TSR2, NBR2, NTSR1, B3GNT4, SLC66A1, KCNIP2, OR1F2P, HLA-DRB6, PRR34, FASN, LUZP4, BRME1, ITPKC, SLC14A2, QPCTL, MTHFR, ERN2, H2AC14, CCDC33, DENND1C, ZCWPW1,
COL9A3, MYL9, NCK2, PZP, TPSG1, MAP3K12, FBLN5, NPFFR1, CHPF, OCEL1, ATP12A, PYY2, DIPK2B, ALOX15, GRIN1, TAPT1, COPZ2, SCAND2P, PEX2, RNASE1, AVPR1A, NOC4L, ADAT1, YIPF2, JAG2,
RPL13A, CACFD1, HAAO, TNK1, LINC01565, ZNF8, CRYBB2, EPB41L4A, HYDIN, SIT1, SLC46A3, AGRP, RIMS2, WNT16, LPCAT3, ADGRL3, ITGA10, HS6ST1, TRPC2, PFKFB1, BFSP1, GABRR2, PDE6G, NPY6RP, ADM2,
UGGT1, PSMC4, RHOG, ODF1, SEL1L3, NOP14, DCHS2, PMEPA1, VPS53, CIDEC, ZBTB7B, APOBEC3C, CFAP45, FMO4, CLN6, LORICRIN, VIPR1, OSMR, AVP, TNPO1, RANBP17, NAA10, LAGE3, TFCP2L1, KLHL1,
PORCN, BTNL3, EPAS1, LMF2, TCTN1, SLC6A9, DLX6, SUMO3, IL22RA1, RPL13P5, ADCY6, EFCAB6, SSX3, GFRA3, ADORA3, PMS2P5, WNT11, SPPL2B, DBNDD1, PLCB2, DUOX1, SLCO2A1, SDC4, LRRC23, BIRC3,
KCNA2, NEUROG3, SLC67A1-AS, SOD3, RENBP, SCN5A, AQP6, EMP3, FGF3, OVOL1, TOMM34, EIF5B, ASAP3, P2RX2, SLC5A6, CROCC, NKAIN1, RAB21, DGKQ, DENND6B, CRYBB1, MT1F, AGPAT2, MAPK4, SPTBN5,
COL13A1, MAP3K3, ACACA, HABP4, NEUROG1, ITPR3, NUCB1, NR2F6, GRIN2A, KCNE2, RPL36AL, VCX2, CDKL2, NOD1, MAPK3, TGIF2, POMT2, GSN, NPPC, SPTLC2, MALL, CCNK, RHOD, FKBP5, GPD1,
MED12, KLF3, GDPD3, ZNF586, UNKL, HIVEP3, CYBRD1, KXD1, WWC1, PTGER1, ASIP, DHX8, REX1BD, TYR, PTPA, HLA-DMA, BCAS4, ECEL1, ATP2C2, GPR137, SLC1A7, APOD, MCPH1, SEMA6D

Decreased expression (268):
PCDHA2, DGKB, CCND1, KCNB1, TCEAL2, NAA50, FPR2, POLR3B, CTAGE1, TAS2R16, CYP7A1, SP4, TLR8, MORC1, MACROH2A1, DGKI, CUL5, LGR4, CRNKL1, LRRTM4, ARHGAP6, FGF7, SNAP91, PDZRN4, CADPS,
MYH8, ST3GAL6, POLR1F, NLRP3, CHTOP, ELAVL4, WT1, FAM13C, SRPK2, MFSD1, KCND2, HTR2A, CNKSR2, NR0B1, LIG4, ERLIN2, NUMB, BCHE, B3GALT2, MIA2, ERBB4, MROH9, ZNF345, DUSP26, IDO1,
CAMTA1, TMED7, APC, TBCB, DLG2, RCOR1, PRUNE2, ENOX2, TMEM186, VPREB1, NKAPD1, CYRIA, CUL2, ZNF81, NMBR, RPP38, MAP4K5, SCN1A, RAD21L1, DFFB, DTWD1, TYMS, OR6A2, MSL1, SHISAL1,
NFASC, SERPINB2, PDE10A, APPL1, LMO7, PRRC1, ADGRB3, CYLC2, MAPK6, APOBEC3A, ANKRD46, KCNN2, SERPINB1, ZNF214, KNL1, PPP1R12A, CDKN1B, TOP2A, PDS5B, SYPL1, PLCL1, IBTK, SCFD1, LRIF1, FGF12,
LRP6, TCEAL4, IAPP, ADAMTS20, SLCO1B1, CFL1, SLC34A1, IL1RN, NOX3, DPYSL4, MFAP5, CLEC4E, TRPC4, LDLRAD4, SCGB1D1, CEP72, DESI1, ECSIT, SORL1, G6PC1, TREM1, N4BP1, YARS2, COL5A2, LCOR,
YRDC, AOAH, LRRC40, PADI4, OBI1, BAHCC1, RAI2, TUBA1B, COL11A1, PAX4, ELF2, UNC5C, TRMT44, PTTG1, ZSCAN31, STK38L, TNFAIP6, SCARF1, WASHC5, SYN3, CSGALNACT2, RIC8B, WASL, TOP2B, ADCYAP1,
MEST, ADGRL4, PAPOLB, PCNX4, JUN, ABCA11P, FBXO34, MMP1, CACNA1D, IL1A, GFPT1, DNM1L, CDKN2D, RIT2, ATG10, SEMG2, RP2, DUSP6, PEG3, ARGLU1, WIPF2, FCN1, FRMPD4, LILRA3, NR1I2,
WASF3, GLT8D1, BST1, OR2B2, CDH9, ZFPM2, NR1D2, KIAA0408, LRRC15, KMT5B, NSUN7, NAP1L3, TBK1, NLGN4Y, RAB11FIP2, CALCB, ZNF280D, H2AZ1, KIAA0586, PHACTR1, AP1AR, TMEM35A, PRC1, CXCL9, AVL9,
OXSR1, ARG2, CCDC144A, KIAA1549L, STMN2, LGR5, RYR2, KIN, BLZF1, BAIAP2L2, DCX, ZFP36, PNLIP, RIPOR2, NID1, CSNK1G3, TOPORS, THUMPD1, ISL1, ATP1B4, ZNF813, DEPTOR, OLFML1, RABL3, NUP133,
PGM1, SLC38A2, MNDA, ARID4A, DLGAP2, ACTL6A, FBXL5, RGN, PTPRD, S100A12, KRTAP9-9, VIP, USP8, ZNF80, GTPBP10, CXCL10, RAB23, APOA2, KAT6B, DIAPH1, ECM2, ANKRD34C, UPF2, HES2, BTN1A1,
DPY19L2P2, FBXO4, GNRHR, NKX2-2, NLGN4X, SLC44A1, ZBTB11, RAB3GAP1, FKBP15, RGS7, CCL7, CDH13, PTPRN, RDH11, TBC1D4, TMF1, ZZZ3, STRN3

Gene set: BRD-K48129913
